CRCGN014_HEPG2_3H:J10
Homo sapiens, Harmonizome dataset Carcinogenome Chemical Perturbation Carcinogenicity Signatures

1,4-dimethyl-5h-pyrido[4,3-b]indol-3-amine acetate 20.64 um perturbation at 3 h in HEPG2 (Carcinogenome)

Set type: small molecule perturbation
Association: gene-small molecule perturbation associations by differential expression of gene following small molecule perturbation
Measurement: gene expression by L1000 assay

Increased expression (192):
P4HTM, RFNG, SKIC2, DNAJB2, KHDC4, SLC75A1, C2CD2, PLCB3, ABL1, CEBPZ, ABCC5, GADD45A, INPP4B, SCRN1, FAT1, PNKP, EPN2, CCP110, NPDC1, HSPA1A, LYN, TNIP1, AGL, GSTZ1, LLGL2,
PFKL, LSR, CCL2, SMIM40, PRRC2A, ATP11B, COG4, HERC6, MVP, TMEM109, CCND3, RGL2, FOXO4, MAP7, CBR3, TRIM13, CUTA, RUSC2, GPS1, E4F1, H1-10, CEP131, RAB4A, MYBL1, PILRB,
C5, CCNA1, VAC14, WHRN, FHIP2B, EFHD1, PTGS2, VGLL4, IL1B, CXCR4, DIPK1A, APEH, METTL25B, SORBS3, TP53BP2, KIFBP, TRAP1, FAM110B, SCAND1, HSF1, SNX7, TSPAN4, BAG6, COPS7B, NANOG,
TESK1, SHARPIN, MPST, HDAC9, SUPT5H, KIF13B, CYCS, GHR, PTMS, CDK10, COL9A2, SLC26A6, HTRA1, MMP24OS, VARS1, TBPL1, FGD1, UBE2L6, FGFR4, MBOAT2, PTPRK, PCYT2, PPP1R13B, GARRE1, PHF1,
SPG11, RAPGEF1, CEP57, SNAPC2, ZNF768, PPDPF, HDAC5, TIMM17B, CAMTA2, ATP5F1D, ELAC2, ACTN4, PLA2G4A, STRN4, PPP1R13L, NEK3, STK25, H2BC21, CDIP1, WNT5B, INPP1, RECQL4, SCN3A, PRR14, ECI1,
GALT, ALDH1B1, THOC6, CIAO3, MSH5, TCF7L1, RNF43, ZNF274, DNAAF5, CUEDC1, INTS3, CBX7, TP53BP1, DDAH1, MAPK7, CKB, TAF1C, CPNE7, HYOU1, LARP6, UCKL1, WBP2, PSKH1, PLXNB1, POU6F1,
MLST8, SYNE2, PTK2B, REEP2, TIAM1, CTSD, RALY, DNM2, SPINT1, CAPN1, HOXA10, ABHD8, AGAP4, MDC1, MICAL1, PLXNB2, HIP1R, POLM, WNT6, GORASP1, DVL2, MINK1, RAC2, HCFC1R1, KLHDC3,
GTF3C1, GAS6, SIPA1L3, RRP9, SLC2A6, FPGS, MOK, ZNF358, DMPK, DUSP8, RNF126, ADGRB2, ZNF76, TTC38, HBA1, GMPR, SUPV3L1

Decreased expression (159):
FASTKD5, NFKBIA, MYC, WDR7, CCNB2, GOLT1B, ZNF586, HACD3, EAPP, LDHD, ITGAE, IER3, TXNRD1, PROS1, DDIT4, GET1, PPP2R3C, EIF5, YME1L1, CASP3, BLMH, WASHC4, SLC25A46, CDK1, CDK6,
CARMIL1, IARS2, MAT2A, DNAJB1, CNDP2, MRPS16, GTF2A2, ZDHHC6, PRPF4, CCNB1, HEATR1, MELK, NCK1, CLPX, TFB2M, ID2, IDE, DCK, AKAP8, SLC7A5, OXA1L, ZMIZ1, ZW10, ENOPH1, PAFAH1B2,
HAT1, CDC73, LYPLA1, GMFB, TRIB1, PGAM4, PCMT1, HLA-DMA, ARFIP2, KLF10, DYNLT3, SMG8, CCDC59, GTPBP8, DHX29, PARP2, IDH1, FADD, ALG8, HSPD1, RGS2, ADGRE1, RALB, TIMM9, TMX1,
UFM1, SRSF3, CTSL, PSMA3, ECHDC1, FER, PYROXD1, CLTC, YTHDF3, TIMM10B, ZNF207, ADAM10, SDHB, STMN1, NQO2, LOC124907782, VCPKMT, BIRC2, RBM7, ADO, DERA, STAM, HEXIM1, DUSP6, TM9SF1,
TMEM135, CDK4, TXNDC9, PCDHB11, MCTS1, RAI14, IBTK, ATF6, CCNA2, RNMT, SBNO1, ITPRID2, PLXDC2, MAIP1, PSMD10, SEH1L, VAPB, PPP2R5E, PWP1, RNF14, KBTBD4, ALG6, SELENOT, LOC128031832, POLR3F,
EPHX3, TRIP4, NKAPD1, TMED7, YTHDF2, PAICS, SELL, SLC61A1, ARCN1, MEX3C, UCHL5, SELENOF, TMED10, CEP76, GAS7, SRP72, ICAM3, CRYZ, DDX46, SYPL1, SIAH1, LOC124906748, SCFD1, RBM4, BECN1,
GCNT3, DOLK, SERTAD2, UTP3, HMGA2, SRP54, ZNF184, RTRAF, MED7
